Organism: Mus musculus
Source: Enrichr library Drug Perturbations from GEO 2014
Set type: genes differentially expressed after treatment with a drug or compound
Resource: http://www.ncbi.nlm.nih.gov/geo/

Up-regulated or higher (6):
Cd36, Krtap13, Chga, Snord104, Ndufa11, Uqcr11

Down-regulated or lower (13):
Actc1 Cnmd Hbb-y Hoxa5 Hoxb5 Hoxb8 Hoxc5 Mmp13 Myl1 Oc90 Otor Spp1 Slitrk2

Set: ethanol mus musculus gpl6246 gse43324 chdir
Study: GSE43324
